H2BC8
Homo sapiens, CM4AI KOLF21J CRISPRi Gene Perturbation Atlas, Harmonizome

Up-regulated genes (299):
SAA2, CDKN2A, SLC2A2, SLC25A6, GLCCI1, CLCNKA, IFNL4, ASB12, VRK1, MS4A13, MAEL, C1QTNF1, TEX101, CENPV, SERPINC1, VENTX, OLIG2, ACSL5, GFAP, PSMD4, FNTA, FLOT2, LMX1B, APOA2, FOXC1,
MAB21L2, FMO2, HCFC1, FER1L6, MYH13, MISP, TVP23A, SEPTIN12, TRAF3IP3, TGM7, CCDC83, PRM2, TIMM50, SMIM35, PLK1, DGCR6, PDCD1, OR8J1, CCDC9B, NUAK1, WFDC8, DLX4, OPRM1, ANKRD61, PCDHGA12,
NPIPB8, VSIR, TNFRSF6B, FAM204A, AIFM3, ALOXE3, TUBA3E, OR13A1, GIGYF1, HLA-DOB, DZIP1L, GJC2, PPBP, TAF6, RSPH3, EFCC1, TMEM126A, ALS2, DEFB118, AKNAD1, SAMD15, PLA2G5, CCDC90B, SYCE3, TSPAN19,
TMPPE, SOST, PLCH2, COLEC10, TFAP2A, LMAN1L, AURKA, SIX3, GAR1, CARD9, RPGRIP1, HMGN2, CXCL2, REN, CELA2A, SSTR3, GJA3, GOLGA8R, VTCN1, NHLH1, PCID2, ADAM29, U2AF1, ID4, BHLHE40,
TBX3, HLF, TNR, MT1A, LAMTOR1, STMND1, TDRD7, CLCA1, TSSK4, DYNLL1, TPPP, SHCBP1L, PCDHGB2, CMTM2, OLIG1, CCDC85B, S100A14, TTF2, PDE6C, GRP, NPFF, GABRA1, TXNDC8, SNRNP70, PGR,
FGFR2, CD38, MATCAP2, ANKRD62, CTAGE4, PCDHA3, TPSB2, SMOC1, MS4A6E, RS1, PTH1R, DENND11, LIPC, MLN, RGPD3, PDZRN4, DUSP9, HDGF, TGM4, PCDHB10, RNF215, LAPTM4A, FOXD1, C9orf50, NTRK1,
SLC22A8, PTOV1, LIPT1, IL1RN, CTSS, ZNF583, CCL27, GPR50, LIAT1, EXTL1, ZNF366, ARGLU1, EIF5A, CD79A, C1QTNF8, KCNA2, GOLGA6C, ZNF683, IFITM5, TAS2R13, PRSS54, PRR15L, CELF6, STING1, SLC25A11,
CYP2E1, RP1, GALNT18, SFTPB, MINAR2, SLC4A1, FOXR1, SPATS2L, MMP3, MTR, EPHB1, KCNJ10, CLP1, CHTF8, DDX43, CFAP47, PDYN, SPMIP10, IL17REL, CTRL, SCRN2, RUFY4, PTP4A1, MYL3, NUDT3,
ARMS2, IFIT1B, IDI2, PITHD1, CDH17, ZNF492, KIAA1217, PCDHA1, ASIC4, TALDO1, CABP4, COXFA4L3, ACTL10, CHRNA10, ADH1A, RELL2, APOBEC3H, ODAD1, FHL5, KRT86, DPF3, RHOXF2, S100Z, NANOGNB, MPHOSPH9,
ZNF572, INPP4B, CPED1, UBE2QL1, MX2, H2BC3, HEATR9, GBP3, C11orf42, HKDC1, SMN2, AWAT1, SCRT2, ABI3, HEXB, GAPDH, TSHB, ADIRF, LYPD5, CEACAM21, ZPLD1, TRPC7, CATSPERZ, CKB, RGS8,
LRRC56, NAE1, NXPH3, PAPOLB, SLC35D1, TRIM31, PCDHB11, PPEF2, SERPINA11, PPP1R14C, GSTP1, BTNL8, CD160, IFT54, PCDHAC2, BSND, ANKRD2, ATP13A2, LRRC63, OXER1, CHRNB3, PCDH19, HTR1B, TBC1D3L, DOCK2,
SYS1, CMPK2, DNAJB4, SPDYE9, SPINK14, NIPAL4, UGT2B7, LDLR, FCN3, DLK2, HLA-G, SLC2A9, SHE, HBA2, AKR1B15, LRRC53, OR4D2, HAPLN2, DQX1, IL19, SNRPF, TMPRSS7, GP5, GALNT15
